Organism: Homo sapiens
Source: Enrichr library LINCS L1000 Chem Pert
Set type: genes differentially expressed after treatment with a drug or compound
Resource: https://clue.io/

Up-regulated or higher (113):
- ABCC2 (ATP binding cassette subfamily C member 2)
- ACOT9 (acyl-CoA thioesterase 9)
- ACTG1 (actin gamma 1)
- AKAP8 (A-kinase anchoring protein 8)
- AKIRIN2-AS1
- AKR1A1 (aldo-keto reductase family 1 member A1)
- AMT (aminomethyltransferase)
- AMZ2 (archaelysin family metallopeptidase 2)
- AP2S1 (adaptor related protein complex 2 subunit sigma 1)
- APOBEC3A (apolipoprotein B mRNA editing enzyme catalytic subunit 3A)
- ARL4C (ARF like GTPase 4C)
- ASIC2 (acid sensing ion channel subunit 2)
- ASRGL1 (asparaginase and isoaspartyl peptidase 1)
- ATP6V1E1 (ATPase H+ transporting V1 subunit E1)
- AURKA (aurora kinase A)
- B4GALT7 (beta-1,4-galactosyltransferase 7)
- BAP1 (BRCA1 associated deubiquitinase 1)
- BEX4 (brain expressed X-linked 4)
- BIRC5 (baculoviral IAP repeat containing 5)
- BMP15 (bone morphogenetic protein 15)
- BSPRY (B-box and SPRY domain containing)
- BTD (biotinidase)
- C11orf71 (chromosome 11 open reading frame 71)
- C3 (complement C3)
- C5 (complement C5)
- CACFD1 (calcium channel flower domain containing 1)
- CCDC59 (coiled-coil domain containing 59)
- CCL25 (C-C motif chemokine ligand 25)
- CD93 (CD93 molecule)
- CDH3 (cadherin 3)
- CENPC (centromere protein C)
- CES2 (carboxylesterase 2)
- CIAO3 (cytosolic iron-sulfur assembly component 3)
- CORO1A (coronin 1A)
- CRY2 (cryptochrome circadian regulator 2)
- CYP1A2 (cytochrome P450 family 1 subfamily A member 2)
- DDB2 (damage specific DNA binding protein 2)
- DICER1 (dicer 1, ribonuclease III)
- DMAC2 (distal membrane arm assembly component 2)
- DNAH3 (dynein axonemal heavy chain 3)
- DNAH9 (dynein axonemal heavy chain 9)
- DR1 (down-regulator of transcription 1)
- DSG2 (desmoglein 2)
- DTNA (dystrobrevin alpha)
- EBNA1BP2 (EBNA1 binding protein 2)
- EED (embryonic ectoderm development)
- ERBIN (erbb2 interacting protein)
- ERLIN1 (ER lipid raft associated 1)
- FBXW10B (F-box and WD repeat domain containing 10B)
- FN1 (fibronectin 1)
- FNBP1 (formin binding protein 1)
- FOXC2 (forkhead box C2)
- FOXJ3 (forkhead box J3)
- FUT8 (fucosyltransferase 8)
- FUT9 (fucosyltransferase 9)
- GABBR1 (gamma-aminobutyric acid type B receptor subunit 1)
- GINS3 (GINS complex subunit 3)
- GNG5 (G protein subunit gamma 5)
- GRK6 (G protein-coupled receptor kinase 6)
- H2BC21 (H2B clustered histone 21)
- HADHA (hydroxyacyl-CoA dehydrogenase trifunctional multienzyme complex subunit alpha)
- HAVCR1 (hepatitis A virus cellular receptor 1)
- HEMK1 (HemK methyltransferase 1, mitochondrial release factors N(5)-glutamine)
- HHLA1 (HHLA1 neighbor of OC90)
- HMOX2 (heme oxygenase 2)
- HOMER2 (homer scaffold protein 2)
- HSP90B1 (heat shock protein 90 beta family member 1)
- IGHM (immunoglobulin heavy constant mu)
- IGLV6-57 (immunoglobulin lambda variable 6-57)
- IMPG1 (interphotoreceptor matrix proteoglycan 1)
- MEAK7 (MTOR associated protein MEAK7)
- MTMR7 (myotubularin related protein 7)
- MYO1F (myosin IF)
- NEUROG3 (neurogenin 3)
- NREP (neuronal regeneration related protein)
- OLFML2B (olfactomedin like 2B)
- PHGDH (phosphoglycerate dehydrogenase)
- PIP4K2C (phosphatidylinositol-5-phosphate 4-kinase type 2 gamma)
- PLEKHH3 (pleckstrin homology, MyTH4 and FERM domain containing H3)
- PODNL1 (podocan like 1)
- PODXL (podocalyxin like)
- POLR3F (RNA polymerase III subunit F)
- POP5 (POP5 ribonuclease P/MRP subunit)
- POU5F1P4 (POU class 5 homeobox 1 pseudogene 4)
- PPP6R1 (protein phosphatase 6 regulatory subunit 1)
- PRCP (prolylcarboxypeptidase)
- PSEN1 (presenilin 1)
- PTK2B (protein tyrosine kinase 2 beta)
- PTMA (prothymosin alpha)
- PWP1 (PWP1 homolog, endonuclein)
- RAB27A (RAB27A, member RAS oncogene family)
- RBM15B (RNA binding motif protein 15B)
- RETREG2 (reticulophagy regulator family member 2)
- RHOV (ras homolog family member V)
- RNASEH2A (ribonuclease H2 subunit A)
- SLC22A1 (solute carrier family 22 member 1)
- SLC30A10 (solute carrier family 30 member 10)
- SOD2 (superoxide dismutase 2)
- SPINK2 (serine peptidase inhibitor Kazal type 2)
- SPPL2B (signal peptide peptidase like 2B)
- SQLE (squalene epoxidase)
- SRGN (serglycin)
- STIMATE (STIM activating enhancer)
- TBC1D1 (TBC1 domain family member 1)
- UBE2C (ubiquitin conjugating enzyme E2 C)
- UBE3B (ubiquitin protein ligase E3B)
- UTP25 (UTP25 small subunit processome component)
- ZNF586 (zinc finger protein 586)
- ZNF821 (zinc finger protein 821)
- ZNF862 (zinc finger protein 862)
- ZW10 (zw10 kinetochore protein)
- ZWILCH (zwilch kinetochore protein)
- ZWINT (ZW10 interacting kinetochore protein)

Down-regulated or lower (92):
AAK1, ABCA5, ABCA6, ADAMTS7, ADM, AGK, AMPD2, ANK2, APMAP, ATP2C1, ATP9A, ATXN7L1, B4GALT4, B9D2, BAZ2A, BCL10, BCLAF1, BLVRA, BMP3, C5AR2, CA14, CACNB1, CACYBP, CADM4, CALU,
CCL5, CD33, CDC5L, CDK12, CDK9, CDKN2D, CHD7, CHPF2, CHRD, CNOT4, CNOT8, COL4A3, COPS7B, CPNE6, CYP2A7, DCAF8, DDX31, DNTTIP2, DPY19L2P2, DYNLT3, DZIP1, ECPAS, EFCAB11, EHMT1, EIF4B,
FAM234B, GLRX, GPRASP3, HCFC1R1, HEY1, HLA-DOA, INHBA, KIAA0319L, KLHL22, KLHL23, KNOP1, L1CAM, LINC00574, LINC01565, MACF1, MLNR, MOCS2, NALF2, NPRL3, NRF1, NRIP3, OTOF, POP4, PPFIBP2, PRPF18,
QTGAL, SOS2, STX1A, SUV39H1, TAX1BP1, TBC1D31, TFEB, TSC22D3, USP22, WASHC3, ZNF783, ZNF79, ZNHIT2, ZNHIT3, ZNHIT6, ZSCAN12, ZYX

Set: CPC006 SKMEL28 6H-mln2238-10.0
